# TMOD3

Organism: Homo sapiens
Source: Harmonizome dataset CM4AI KOLF21J CRISPRi Gene Perturbation Atlas
Set type: gene perturbation
Association: gene-gene perturbation associations by differential expression of gene A following perturbation of gene B
Measurement: gene expression by RNA-seq

tropomodulin 3 (ubiquitous).  (NCBI Entrez Gene Database, 29766)

Increased expression (266):
ABI3, FAM167B, FAM209B, ORM2, CD1D, TMEM213, PGM5, PON1, B3GALT4, PP2D1, TMPRSS4, TLCD2, ZNF165, POU2AF3, PRSS3, RDH16, SLC60A1, TMPRSS6, ANGPT4, TMEM144, DEPDC7, ITGAL, ARHGAP40, LRRC55, KCNJ2,
AADACL3, TMEM100, GABBR2, CPED1, ZNF98, PKP1, RASL10A, GLUD2, TNFRSF6B, MAMSTR, ZC3H11A, SLC5A8, FGF22, ARHGAP36, GABRA1, KYNU, NUDT18, COL15A1, LRRC66, BMP4, OVCH2, SPX, PRDM1, NR4A2, DNAH2,
PANO1, C11orf86, MAGED4, GPR22, MYOM3, HMX2, FGFR3, CA7, GADL1, GNAT1, TDRD1, OR1L6, KHDC3L, CRIP2, FGF4, KLHL31, EPCIP, GPRASP3, PLAAT4, MYOCOS, PNMA8B, PHF24, H1-1, GIPC3, VN1R2,
ADGRG7, LDB3, UNC5CL, MINAR2, KASH5, TNS1-AS1, IRF2-DT, SPMIP3, SMIM45, UBE2L5, TEX55, ATP5MGL, DUSP29, VXN, FLACC1, ACKR5, STX19, TMPRSS7, ZGLP1, CACNG2, TCF24, OR2L2, PRRT4, KLRF2, TLR2,
S1PR5, TMEM236, HEMK1, PTP4A1, LGALS7B, TACR2, PGLYRP4, CFC1, HTR3E, GATA1, PARVG, PRDM7, MLANA, PXDC1, CCDC102A, FAM131C, SAMD15, RBM44, MTNR1B, FGF8, GLOD5, C17orf107, STBD1, FSHR, GABRR1,
VSTM1, VSTM5, CRYBA1, DMRT1, USP16, OR13A1, PRPH2, FZD1, ACKR1, ABCA12, TPTE2, POU3F2, QRFP, KLK7, ZNF841, DENND1C, HOGA1, CST6, OLFML1, NXNL2, TUBA8, ODF1, SLC13A2, ENTPD2, RGS14,
ENTPD3, CLC, LMOD2, GAGE10, ARHGAP20, PPP1R14D, CCDC152, ZCCHC12, AMER3, RP1, IL32, LY6G6D, CNR2, SYT5, ANPEP, OR14A2, TMEM255A, ASCL2, ZNF835, SGK2, BHLHA15, PITX1, CD33, RIIAD1, DMRTB1,
FXYD3, UFSP1, SHISA3, TM4SF19, CERCAM, KCNJ10, RIBC2, BCAS1, GRAPL, OR2H2, HTR4, LMAN1L, TEX35, TCN1, PCDHAC1, KLHDC1, BHMT, GPR19, ATOSB, RPS26, MYLK4, AFG1L, AFMID, SLC35E3, FN1,
PITPNB, FAM111A, SLC22A31, ZNF563, TMEM101, ZNF319, PUS7, ZNF668, RGPD6, TP63, RGS22, HAL, GPR3, WNT2B, IFT22, ZNF669, FAM217A, BRCA1, RPL34, SCRN1, NET1, SRGAP2C, ARHGAP12, FAM241B, NEK2,
NCBP2, RBBP8, PLA2G4C, ZNF451, HSF2, SLC45A4, UIMC1, RPL5, DAB2IP, PPIH, TRNP1, MARCKSL1, RPS18, ACADM, ZNF92, CYBA, TNIP2, OST4, LEPROT, CUL4B, F2R, LSM1, DPYSL5, UBE2A, PIGA,
RALYL, TPH2, TIGD2, ECT2L, AFF1, MOGAT3, SOX6, KCP, SHANK3, IGSF6, OSTM1, SLC16A1, TCF4, DPH2, EIF1, S100A11

Decreased expression (122):
- TCHP (trichoplein keratin filament binding)
- ERV3-1 (endogenous retrovirus group 3 member 1, envelope)
- NIPAL2 (NIPA like domain containing 2)
- RADIL (Rap associating with DIL domain)
- INSC (INSC spindle orientation adaptor protein)
- ASAH2B (N-acylsphingosine amidohydrolase 2B)
- PCTP (phosphatidylcholine transfer protein)
- GAS2L1 (growth arrest specific 2 like 1)
- CLNK (cytokine dependent hematopoietic cell linker)
- PNMT (phenylethanolamine N-methyltransferase)
- NME8 (NME/NM23 family member 8)
- CORT (cortistatin)
- CD300A (CD300a molecule)
- CC2D2B (coiled-coil and C2 domain containing 2B)
- FBXO8 (F-box protein 8)
- TRPV1 (transient receptor potential cation channel subfamily V member 1)
- DGKQ (diacylglycerol kinase theta)
- MMRN2 (multimerin 2)
- CCDC63 (coiled-coil domain containing 63)
- SOX15 (SRY-box transcription factor 15)
- RAMACL (RNA guanine-7 methyltransferase activating subunit like)
- MARCHF10 (membrane associated ring-CH-type finger 10)
- STAT4 (signal transducer and activator of transcription 4)
- CXCL13 (C-X-C motif chemokine ligand 13)
- MCMDC2 (minichromosome maintenance domain containing 2)
- BARX1 (BARX homeobox 1)
- MC1R (melanocortin 1 receptor)
- CBLN1 (cerebellin 1 precursor)
- COL6A3 (collagen type VI alpha 3 chain)
- NDRG1 (N-myc downstream regulated 1)
- ZMAT1 (zinc finger matrin-type 1)
- KIRREL2 (kirre like nephrin family adhesion molecule 2)
- ZNF18 (zinc finger protein 18)
- SPOCK2 (SPARC (osteonectin), cwcv and kazal like domains proteoglycan 2)
- LRRC8E (leucine rich repeat containing 8 VRAC subunit E)
- SPMIP4 (sperm microtubule inner protein 4)
- AARD (alanine and arginine rich domain containing protein)
- C6orf163 (chromosome 6 open reading frame 163)
- B9D2 (B9 domain containing 2)
- IGF1 (insulin like growth factor 1)
- TGFB1I1 (transforming growth factor beta 1 induced transcript 1)
- SSC5D (scavenger receptor cysteine rich family member with 5 domains)
- MROH7 (maestro heat like repeat family member 7)
- CCDC183 (coiled-coil domain containing 183)
- PLCD3 (phospholipase C delta 3)
- CNR1 (cannabinoid receptor 1)
- SPATA18 (spermatogenesis associated 18)
- TM4SF18 (transmembrane 4 L six family member 18)
- RIMOC1 (RAB7A interacting MON1-CCZ1 complex subunit 1)
- POU6F1 (POU class 6 homeobox 1)
- ZNF77 (zinc finger protein 77)
- WDR27 (WD repeat domain 27)
- WDR20 (WD repeat domain 20)
- PPP1R12B (protein phosphatase 1 regulatory subunit 12B)
- P2RY12 (purinergic receptor P2Y12)
- ZFPL1 (zinc finger protein like 1)
- GLYATL1 (glycine-N-acyltransferase like 1)
- PITPNM1 (phosphatidylinositol transfer protein membrane associated 1)
- PHKA1 (phosphorylase kinase regulatory subunit alpha 1)
- IRS4 (insulin receptor substrate 4)
- CACFD1 (calcium channel flower domain containing 1)
- SH2D5 (SH2 domain containing 5)
- NLGN1 (neuroligin 1)
- BKGD (beta-keto-L-gulonate decarboxylase)
- TRPS1 (transcriptional repressor GATA binding 1)
- CASKIN2 (CASK interacting protein 2)
- PIK3R3 (phosphoinositide-3-kinase regulatory subunit 3)
- RBMXL1 (RBMX like 1)
- CTNNBL1 (catenin beta like 1)
- ORC4 (origin recognition complex subunit 4)
- PRIMA1 (proline rich membrane anchor 1)
- ABCF3 (ATP binding cassette subfamily F member 3)
- DNAJC4 (DnaJ heat shock protein family (Hsp40) member C4)
- TRIM26 (tripartite motif containing 26)
- TOM1L2 (target of myb1 like 2 membrane trafficking protein)
- VPS25 (vacuolar protein sorting 25 homolog)
- EEPD1 (endonuclease/exonuclease/phosphatase family domain containing 1)
- OXA1L (OXA1L mitochondrial inner membrane insertase)
- ROR1 (ROR family WNT receptor 1)
- IPO7 (importin 7)
- TFR2 (transferrin receptor 2)
- DUS3L (dihydrouridine synthase 3 like)
- FOXO3B (forkhead box O3B)
- PSTPIP2 (proline-serine-threonine phosphatase interacting protein 2)
- GPRASP2 (G protein-coupled receptor associated sorting protein 2)
- HGH1 (HGH1 cochaperone)
- OGN (osteoglycin)
- KLHL21 (kelch like family member 21)
- ADA2 (adenosine deaminase 2)
- HSD17B6 (hydroxysteroid 17-beta dehydrogenase 6)
- AMER1 (APC membrane recruitment protein 1)
- LTV1 (LTV1 ribosome biogenesis factor)
- CDKN1C (cyclin dependent kinase inhibitor 1C)
- CRYAB (crystallin alpha B)
- DYNLT2 (dynein light chain Tctex-type 2)
- TGFA (transforming growth factor alpha)
- TRIM62 (tripartite motif containing 62)
- MBTD1 (mbt domain containing 1)
- TRAF7 (TNF receptor associated factor 7)
- TMED8 (transmembrane p24 trafficking protein family member 8)
- MTMR1 (myotubularin related protein 1)
- STIP1 (stress induced phosphoprotein 1)
- CMTM7 (CKLF like MARVEL transmembrane domain containing 7)
- RNF217 (ring finger protein 217)
- CHAMP1 (chromosome alignment maintaining phosphoprotein 1)
- POU3F1 (POU class 3 homeobox 1)
- SLC25A51 (solute carrier family 25 member 51)
- PAFAH1B1 (platelet activating factor acetylhydrolase 1b regulatory subunit 1)
- RLN2 (relaxin 2)
- TMEM91 (transmembrane protein 91)
- CALCOCO1 (calcium binding and coiled-coil domain 1)
- CCNYL1 (cyclin Y like 1)
- FCHSD1 (FCH and double SH3 domains 1)
- AGK (acylglycerol kinase)
- DDR2 (discoidin domain receptor tyrosine kinase 2)
- TMED2 (transmembrane p24 trafficking protein 2)
- TMOD3 (tropomodulin 3)
- SCPEP1 (serine carboxypeptidase 1)
- TM2D3 (TM2 domain containing 3)
- MSI1 (musashi RNA binding protein 1)
- TSPAN2 (tetraspanin 2)
- TSPAN7 (tetraspanin 7)
